# Genes Up-Regulated In HD Markers In iPSCs GSE74201

Organism: Homo sapiens
Source: Enrichr library HDSigDB Human 2021
Set type: gene signatures collected for Huntington's disease research
Resource: https://www.hdinhd.org/

Genes (43):
- CCDC158 (coiled-coil domain containing 158)
- TEX101 (testis expressed 101)
- CASP8 (caspase 8)
- GREM1 (gremlin 1, DAN family BMP antagonist)
- TFAP2A (transcription factor AP-2 alpha)
- LRRN3 (leucine rich repeat neuronal 3)
- LHX2 (LIM homeobox 2)
- FAM187B (family with sequence similarity 187 member B)
- DDR2 (discoidin domain receptor tyrosine kinase 2)
- MYH1 (myosin heavy chain 1)
- FOXR1 (forkhead box R1)
- COMMD7 (COMM domain containing 7)
- LIX1 (limb and CNS expressed 1)
- DRC11 (dynein regulatory complex subunit 11)
- PCDHB3 (protocadherin beta 3)
- CCR1 (C-C motif chemokine receptor 1)
- LRP2 (LDL receptor related protein 2)
- PAX8 (paired box 8)
- FKBP11 (FKBP prolyl isomerase 11)
- ZNF503 (zinc finger protein 503)
- ZFHX4 (zinc finger homeobox 4)
- DACH1 (dachshund family transcription factor 1)
- ITGA8 (integrin subunit alpha 8)
- PRSS21 (serine protease 21)
- PCDHGB5 (protocadherin gamma subfamily B, 5)
- OTOS (otospiralin)
- GBX2 (gastrulation brain homeobox 2)
- KCNIP3 (potassium voltage-gated channel interacting protein 3)
- SYT3 (synaptotagmin 3)
- GRHL3 (grainyhead like transcription factor 3)
- CCDC125 (coiled-coil domain containing 125)
- MAB21L2 (mab-21 like 2)
- ZBTB16 (zinc finger and BTB domain containing 16)
- LEF1 (lymphoid enhancer binding factor 1)
- PRTG (protogenin)
- SLITRK1 (SLIT and NTRK like family member 1)
- PTH2R (parathyroid hormone 2 receptor)
- BAHCC1 (BAH domain and coiled-coil containing 1)
- HORMAD1 (HORMA domain containing 1)
- FGFBP3 (fibroblast growth factor binding protein 3)
- ZNF597 (zinc finger protein 597)
- CYP1A1 (cytochrome P450 family 1 subfamily A member 1)
- COMT (catechol-O-methyltransferase)

Study: GSE74201
